Organism: Homo sapiens
Source: Enrichr library Sciplex Drug Perturbation Signatures 2025
Set type: genes differentially expressed after treatment with a drug or compound
Resource: https://jaspar.elixir.no/

Up-regulated or higher (499):
RORA NIBAN2 RAD51C ACSL3 NMT1 BMAL2 TMEM116 CENPF PEAK1 MGAT5 ZNF644 ELF4 TUFM PLEKHA2 BLVRB ANO6 SZRD1 ABCA8 MFAP1 ZCCHC24 RSU1 TBCA ECI1 INTS7 IQGAP1
EZH2 IWS1 ARID1B ASL LSR SCD MTMR14 RABGEF1 PSPH SPRED2 SPATS2 HUWE1 MCM6 MAD1L1 SCAF11 THAP7 U2SURP PLD3 ZMYM5 FAF1 ASCC1 GAPDH RAB11FIP1 PMEPA1 WDR4
NIPBL PRPF3 JAK2 ATRX NBEAL1 MCEE SASH1 PARG BAG6 TMEM245 TRIM27 GIPR VTA1 GDNF SCAF8 ACSS2 FHIT GMPR TMCO1 PUM1 FBXW7 B3GALNT2 FASN PNPT1 CAPZA2
MYO3B ZFAND3 CARHSP1 HOOK2 DOCK2 TUBA1C PFDN4 POLR1A PIK3CB CAB39 SNRPB KLHL20 UBE2G2 SEC31A IQCB1 DMXL1 SPAG9 MUSK ELP4 DOT1L NEK1 CREB1 ATP5MF KDM6A CPED1
RNF138 LDAH SPTBN2 TAF15 PPP2R1B SEC62 CHCHD3 MYO9B ITFG1 SNX25 TMEM135 CAMTA1 SYCP2 CUX1 PANK3 MFSD12 GTF3C1 SUCO SPOP TCF7L2 ATP2A3 ADGRV1 TBL1XR1 RNF149 CUL2
RAB31 RALA ZNF654 LYPLA1 RSRP1 COMMD1 ANAPC5 PIK3C2A SSR1 STIM2 UBB NCAM2 MTDH PLEKHB2 TOP2B TMED9 SYMPK USP45 TCF3 TRNAU1AP RPS6KC1 DIP2B SEC63 SUPT16H DNM2
KIF13A USP14 PHC3 CMBL NR2C1 RPAP3 ANKRD23 AOPEP DDB1 CRPPA STXBP5 PDPK1 RUBCN PNN DNAJC9 NOSTRIN PIK3CG RPS6KB1 PTPN12 ATP6V1E1 ALS2 ZNF195 TRPS1 NFAT5 PPIL2
UBR5 INO80 TRIM37 FBXW11 NAB1 PEX7 KARS1 ZNF175 RPF2 MTREX BIRC6 ZNF124 ZCCHC7 VPS53 BAZ1A TBC1D23 MAP4K3 UPF2 FOXRED1 GART USP22 DYNC2I1 SNRNP40 NIBAN1 EMSY
TOP6BL IPO9 SUCLG2 GTF2H1 UBAP2 RPL30 PKP4 SNF8 UBE3D COCH PDIA5 HIP1 HMGB1 PPP6R2 ZFC3H1 WDPCP MESD MBNL1 ANKIB1 OSBP SH2B3 DPY19L3 TYW1B DPY30 PLEC
NDUFA10 TIMM44 TTC28 RAB22A HNRNPA1 STAG2 DSG2 PLOD3 MYCBP2 CEP290 FOXJ3 KHSRP NCOA6 RPS11 LARP4 ZC4H2 SP3 RNF168 CD58 AP1S2 THADA KDM5B RUNX1 R3HDM2 TRAF3
SIMC1 CHLSN MDN1 GRIN2D HNRNPLL ANAPC16 YWHAE ACYP2 MRTFA PHF14 ZMYND8 TMEM123 KMT2E AVL9 PHF20 CLIC1 RAD18 ETF1 NMU HNRNPD CAPZA1 RBM10 ATP6V0E1 UBE2H NUP160
SESTD1 PDE4D MDK TRIM33 COPA LRP6 DDX6 PARP6 OGA UBE4B PRR11 PAN3 CEP104 PKM KPNB1 DARS1 TNPO3 RSPH3 COP1 PCSK9 SF3B3 RPS18 CMC4 MED24 NEIL3
OSTM1 TMEM120B TTC3 SLC30A9 SMG6 PCDHB16 UBE2D3 PHYKPL ACTR3 E2F6 SMYD4 XRCC6 LRIF1 TAB2 FLVCR1 EPS15L1 BCAT2 RPL39 ST7L RPS9 WEE1 EHBP1 GPR137 KMT2D E2F3
ELOVL6 GON4L XPO5 PEX6 XPO6 TMEM164 SBNO1 TRAPPC10 VKORC1L1 ANKS1A BST2 CCT4 PIP5K1A DHCR7 GHITM EVI5 STRBP FAM178B CNOT4 GSE1 PTPN1 C1QBP TASP1 RAD51B VAPB
RARS1 ZNF425 LDLR TET1 ZEB2 SPC25 RUFY2 LYL1 SS18L1 RESF1 BCL7A KLHDC10 MYO1D TRRAP XPR1 MTHFD1L ATP11A TAF1D ARB2A UBR1 OSBPL9 NUP214 RREB1 EDRF1 EMC3
EFHC1 BTBD1 CDK17 TPT1 TTC7B RBM15 COPE CFAP36 BICD1 RAPGEF1 COG4 KIAA1958 KDM4C MLXIP NDUFV3 TRA2A LARS1 RPS5 NNT PHGDH GAN PRPF40B HMOX2 SNX29 IRAK1
VAPA CERS6 MACROH2A1 KIZ CEP95 ADD1 EIF2AK3 SREBF2 NUP210 BCR COG7 FLNA BCAP29 RPL37A CDKAL1 SQSTM1 ANO10 MZT2A ASCC3 DYNC1LI1 PGP RPS27 MRPS15 RPS12 SLC27A2
SEPTIN6 RPL15 KIAA0232 COQ4 STIL RPRD2 HAUS2 CYTH3 NOL10 GRPEL1 CDC27 TRPV2 LRCH3 WDR70 WSB1 FAM13A TRIM24 DHX36 MON2 RARS2 SNRNP70 TLK2 MDM4 KLHL36 GOLGA4
NMNAT1 HERC2 CLASP2 EIF4G3 FANCM FBXW8 DYRK1A KANSL1 CPAP TCF12 PITPNA TET2 HMGCR BAZ1B AGAP3 SUSD1 KDM4B NEMF CFDP1 WASF2 IKBIP HIRA RANBP9 LOC112694756 ELP2
CUL3 AFMID BLTP2 PPDPF BRI3BP GTPBP2 EIF3I NFATC2IP RAB21 CHCHD2 PICALM PPME1 LARP1B DNAJC5 FRYL CD46 TOR1AIP1 SNTB2 DAPK1 MARCHF3 TUSC3 HMGCS1 ANKRD28 ST8SIA6

Down-regulated or lower (499):
AAGAB, AAK1, AATF, ABCA7, ABCC4, ABCE1, ABHD3, ABI2, ABL1, ACACA, ACBD6, ACO2, ACTR3C, ACVR1, ADGRE2, ADSS2, AFG3L2, AGFG1, AGL, AGO1, AGO2, AHCTF1, AHI1, AIG1, ALG13,
ANK1, ANK3, ANKRD17, ANTXR2, ANXA2, AP1G1, AP2M1, AP3B1, APLP2, ARFGEF1, ARFGEF2, ARHGAP11B, ARHGAP21, ARHGAP24, ARIH2, ARL15, ARL8B, ASAP1, ASH1L, ASPM, ASXL2, ATAD2, ATAD2B, ATAD3B, ATF6,
ATF7IP2, ATP5F1B, ATP6V0A2, ATP6V0B, ATXN2, AXIN1, BCAP31, BCAS3, BCL6, BICRAL, BPTF, BRAF, BRCA1, BRD4, BRIP1, BRWD1, CANX, CATSPERB, CBFB, CCDC12, CCDC138, CCND3, CCNY, CD2AP, CD81,
CDC42BPA, CDC73, CDR2, CENPB, CENPC, CEP135, CEP170, CEP295, CEP85, CFAP161, CFAP20DC, CFLAR, CHD1L, CHD4, CHD8, CHST11, CLASP1, CLIP1, CLOCK, CLTCL1, CNKSR3, CNOT1, CNOT2, CNTNAP2, CPSF3,
CREB5, CREBBP, CRLF3, CSE1L, CSNK1A1, CSNK1D, CTDSPL2, DDI2, DDX42, DDX46, DDX52, DEK, DENND4A, DENND4C, DENND5A, DGKD, DIAPH1, DIAPH3, DIP2A, DKC1, DLGAP3, DNAJB6, DNAJC1, DNAJC11, DNAJC2,
DNASE1, DSCAM, DSTYK, ECE1, EDEM3, EEA1, EEF1D, EFTUD2, EHMT1, EIF2A, EIF2B3, EIF5B, ELF2, ELOVL5, EMC8, EML4, ENKUR, ENSA, EP400, EPC2, ERGIC1, ESRRB, ETNK1, ETV6, FANCD2,
FARP2, FASTKD1, FBH1, FBXO42, FER, FGF13, FKBP5, FLT1, FNDC3B, FOXN2, FSCN1, G3BP2, GABPB1, GAK, GALNT15, GALNT2, GAPVD1, GATAD2B, GBE1, GCLM, GFM1, GFOD1, GGNBP2, GLB1, GLO1,
GLYR1, GNAQ, GNAS, GNGT1, GNPAT, GPATCH4, GPATCH8, GPBP1L1, GPC5, GPCPD1, GSPT1, GTF2H3, GXYLT1, HBG2, HCFC1, HEATR1, HECTD1, HECTD4, HERC1, HERC4, HIPK2, HLCS, HLTF, HM13, HMGA1,
HNRNPF, HNRNPU, HP1BP3, HSP90AA1, HSP90AB1, HSP90B1, HSPA5, IARS2, IDE, IGF2BP1, IGF2BP2, IGF2BP3, IL23R, ILRUN, INPP5A, ITM2B, ITSN2, JAK1, KDELR1, KDM2B, KDM5A, KHDRBS1, KIAA1586, KIDINS220, KLHL24,
KPNA4, KRT19, KRT8, LBR, LCLAT1, LIN9, LMAN2, LMBRD1, LRP10, LRRC8B, LSG1, LTBP1, LUZP1, MACF1, MAN1A2, MAP3K2, MAP3K20, MAP4, MAP4K4, MAPK8, MAPRE2, MARCHF6, MARK3, MBD5, MBNL2,
MCAM, MCM10, MCPH1, MDM2, MECP2, MED13, MED13L, MEIS2, MICAL2, MIDEAS, MINDY2, MKI67, MKLN1, MOB3B, MORF4L1, MRPS18B, MTHFR, MTPN, MYO19, MYO9A, N4BP2L2, NBAS, NCAPD3, NCKAP1, NDC1,
NEB, NEMP1, NETO2, NF1, NFATC3, NFXL1, NFYC, NIN, NLK, NLRP1, NPLOC4, NR2C2, NR2F2, NRDC, NSD2, NSMAF, NSMCE2, NUDCD1, NUMB, NUP188, NUSAP1, OSBPL3, P4HB, PAPSS1, PARPBP,
PBRM1, PCDH9, PCED1B, PCGF6, PCM1, PCSK7, PDCD11, PDZD8, PEX26, PHACTR4, PHF21A, PI4KA, PITRM1, PKN2, PLCL1, POLA1, POLE2, POM121C, POU2F1, PPHLN1, PPM1G, PPP1R12A, PPP1R21, PPP2R5C, PPP4R1,
PRAME, PRKAA1, PRKAR1B, PRKAR2B, PRKCA, PRKCB, PRKCQ, PRKDC, PROC, PRPF40A, PRRC2C, PSME4, PTBP2, PTBP3, PTPN7, PTPRJ, QSER1, RAB10, RAB27A, RABGAP1L, RACK1, RAD9A, RASSF3, RB1, RBMX,
RC3H1, RELN, RERE, REV3L, RFX7, RHBDD2, RHOH, RHOT1, RICTOR, RNASE3, RNF213, RNF40, RPAP2, RPL14, RPL37, RPL38, RPL4, RPL8, RPLP0, RPLP1, RPS13, RPS2, RPS27A, RPS7, RPSA,
RTN4, S100PBP, SACK1A, SCAF4, SCAP, SCG3, SCLT1, SEC24D, SENP6, SET, SETX, SF3B2, SHTN1, SIK2, SIK3, SKI, SKP1, SLBP, SLC10A7, SLC22A23, SLC25A21, SLC38A1, SLC3A2, SMAD3, SMAP2,
SMARCC1, SMC5, SMYD3, SNAP29, SND1, SNRPD2, SNX19, SNX3, SORCS1, SPIRE1, SPOPL, SQLE, SRFBP1, SRP72, SRPK1, SRPK2, SRSF4, ST3GAL3, ST6GAL1, STARD7, STK11, STMN1, STMP1, STXBP2, STXBP4,
SUGP2, SUSD6, TALDO1, TANC2, TAOK1, TATDN3, TAX1BP1, TBC1D14, TEX10, TFRC, TIMP1, TJP1, TM7SF3, TMBIM6, TMEM156, TMEM59, TMEM87A, TMOD1, TMPO, TNFAIP8, TNKS, TNPO2, TOP3A, TOX4, TPM3,
TRAP1, TSEN2, TSLIG1, TXK, UBAC1, UBE2K, UBE4A, UBL4A, UCHL5, UGGT2, UPF3A, UQCRH, USP24, USP25, USP8, UTRN, VIM, VRK1, VTI1A, WARS1, WDR37, WDR59, WRN, WWC2, XXYLT1,
YAF2, YARS1, YES1, YME1L1, YTHDC1, ZBTB38, ZC3H13, ZC3HC1, ZCCHC10, ZDHHC14, ZFPM2, ZFR, ZHX1, ZKSCAN1, ZMIZ1, ZMYM4, ZNF121, ZNF148, ZNF318, ZNF445, ZNF518A, ZNF609, ZNF765, ZNF800

Set: K562 BISINDOLYLMALEIMIDE IX 100NM 24H
